Organism: Homo sapiens
Source: Enrichr library LINCS L1000 Chem Pert
Set type: genes differentially expressed after treatment with a drug or compound
Resource: https://clue.io/

Up-regulated or higher (67):
ADA, AK2, AKAP13, AKIRIN2-AS1, ALG12, AMACR, AMHR2, APOE, ARHGEF12, ASCL3, ASIC2, ATP6V0E1, AVEN, C11orf71, CA3, CACNB2, CAPN10, CAV2, CCDC59, CCL18, CDC14A, CHCHD7, CLIP1, CLN5, COMMD4,
CORO1A, CRYZ, CTAGE11P, DNAH3, DPT, DRD1, DTNA, DUSP22, DYNC1LI2, ENTREP3, GAPDH, GNB1L, GPER1, GREM1, GRIK1, H2BC8, HAVCR1, HSPA1L, HUS1, IFNGR1, IFT74, INTS3, IQCK, IRS4, LEPR,
NEUROG3, NFATC4, NOS3, NPHP4, NRXN3, PODXL, POP4, PPIA, PPIL2, PPP2R5D, PRCP, RIMS2, SERPINB3, STK10, TCTA, WSB1, ZWINT

Down-regulated or lower (119):
- ABCC3 (ATP binding cassette subfamily C member 3)
- ACTB (actin beta)
- ACTR5 (actin related protein 5)
- ADAM3A (ADAM metallopeptidase domain 3A (pseudogene))
- ADAM5 (ADAM metallopeptidase domain 5 (pseudogene))
- ALAD (aminolevulinate dehydratase)
- ALDOB (aldolase, fructose-bisphosphate B)
- ALOX12 (arachidonate 12-lipoxygenase, 12S type)
- ALOX12B (arachidonate 12-lipoxygenase, 12R type)
- AMD1 (adenosylmethionine decarboxylase 1)
- AMH (anti-Mullerian hormone)
- ANK2 (ankyrin 2)
- ANKHD1 (ankyrin repeat and KH domain containing 1)
- ANKRD36BP2 (ankyrin repeat domain 36B pseudogene 2)
- ANXA5 (annexin A5)
- AP1M2 (adaptor related protein complex 1 subunit mu 2)
- APAF1 (apoptotic peptidase activating factor 1)
- APC2 (APC regulator of Wnt signaling pathway 2)
- APOC4 (apolipoprotein C4)
- ARL1 (ARF like GTPase 1)
- ASB1 (ankyrin repeat and SOCS box containing 1)
- ASB4 (ankyrin repeat and SOCS box containing 4)
- ASB8 (ankyrin repeat and SOCS box containing 8)
- ASF1A (anti-silencing function 1A histone chaperone)
- ASGR2 (asialoglycoprotein receptor 2)
- ASH1L (ASH1 like histone lysine methyltransferase)
- ASXL2 (ASXL transcriptional regulator 2)
- ATG4B (autophagy related 4B cysteine peptidase)
- ATP8B4 (ATPase phospholipid transporting 8B4 (putative))
- AURKA (aurora kinase A)
- BCKDHB (branched chain keto acid dehydrogenase E1 subunit beta)
- BRCA2 (BRCA2 DNA repair associated)
- BTC (betacellulin)
- BTD (biotinidase)
- C2CD2 (C2 calcium dependent domain containing 2)
- CASKIN2 (CASK interacting protein 2)
- CASP3 (caspase 3)
- CCHCR1 (coiled-coil alpha-helical rod protein 1)
- CD47 (CD47 molecule)
- CD55 (CD55 molecule (Cromer blood group))
- CD86 (CD86 molecule)
- CDC16 (cell division cycle 16)
- CDH18 (cadherin 18)
- CDK7 (cyclin dependent kinase 7)
- CENPA (centromere protein A)
- CES3 (carboxylesterase 3)
- CFLAR (CASP8 and FADD like apoptosis regulator)
- CHD3 (chromodomain helicase DNA binding protein 3)
- CIITA (class II major histocompatibility complex transactivator)
- CLSTN1 (calsyntenin 1)
- CNOT4 (CCR4-NOT transcription complex subunit 4)
- COA1 (cytochrome c oxidase assembly factor 1)
- COASY (Coenzyme A synthase)
- COL5A1 (collagen type V alpha 1 chain)
- COPS7B (COP9 signalosome subunit 7B)
- COPS8 (COP9 signalosome subunit 8)
- COX5B (cytochrome c oxidase subunit 5B)
- CRK (CRK proto-oncogene, adaptor protein)
- CYP2D6 (cytochrome P450 family 2 subfamily D member 6 (gene/pseudogene))
- DCAKD (dephospho-CoA kinase domain containing)
- DDOST (dolichyl-diphosphooligosaccharide--protein glycosyltransferase non-catalytic subunit)
- DDX19A (DEAD-box helicase 19A)
- DEGS1 (delta 4-desaturase, sphingolipid 1)
- DEPDC5 (DEP domain containing 5, GATOR1 subcomplex subunit)
- DNASE1L1 (deoxyribonuclease 1 like 1)
- DSG2 (desmoglein 2)
- DSP (desmoplakin)
- DUSP3 (dual specificity phosphatase 3)
- E2F4 (E2F transcription factor 4)
- EBAG9 (estrogen receptor binding site associated antigen 9)
- EED (embryonic ectoderm development)
- ELAVL4 (ELAV like RNA binding protein 4)
- ELK4 (ETS transcription factor ELK4)
- ESRRA (estrogen related receptor alpha)
- ESS2 (ess-2 spliceosome associated protein)
- EVA1B (eva-1 homolog B)
- FAM215A (family with sequence similarity 215 member A)
- FERMT2 (FERM domain containing kindlin 2)
- FGFR2 (fibroblast growth factor receptor 2)
- FN1 (fibronectin 1)
- FOLH1 (folate hydrolase 1)
- GABRG2 (gamma-aminobutyric acid type A receptor subunit gamma2)
- GAPDH (glyceraldehyde-3-phosphate dehydrogenase)
- GFI1B (growth factor independent 1B transcriptional repressor)
- GMIP (GEM interacting protein)
- GMPR2 (guanosine monophosphate reductase 2)
- GPX7 (glutathione peroxidase 7)
- GRK3 (G protein-coupled receptor kinase 3)
- GRN (granulin precursor)
- GTPBP4 (GTP binding protein 4)
- GUCY1A2 (guanylate cyclase 1 soluble subunit alpha 2)
- H2AC8 (H2A clustered histone 8)
- HMGCS1 (3-hydroxy-3-methylglutaryl-CoA synthase 1)
- HNRNPH2 (heterogeneous nuclear ribonucleoprotein H2)
- HROB (homologous recombination factor with OB-fold)
- IKBKE (inhibitor of nuclear factor kappa B kinase subunit epsilon)
- JMJD6 (jumonji domain containing 6, arginine demethylase and lysine hydroxylase)
- JMJD7 (jumonji domain containing 7)
- LAGE3 (L antigen family member 3)
- LST1 (leukocyte specific transcript 1)
- LYRM1 (LYR motif containing 1)
- MAPKAPK5 (MAPK activated protein kinase 5)
- NGRN (neugrin, neurite outgrowth associated)
- OXCT1 (3-oxoacid CoA-transferase 1)
- PPID (peptidylprolyl isomerase D)
- PSME2 (proteasome activator subunit 2)
- PTPRC (protein tyrosine phosphatase receptor type C)
- RAB27A (RAB27A, member RAS oncogene family)
- RPL39L (ribosomal protein L39 like)
- SACK1E (scaffolding CK1 anchoring protein E)
- SH3BP5 (SH3 domain binding protein 5)
- SMC4 (structural maintenance of chromosomes 4)
- SMYD3 (SET and MYND domain containing 3)
- SNCA (synuclein alpha)
- STAT5B (signal transducer and activator of transcription 5B)
- SZRD1 (SUZ RNA binding domain containing 1)
- TIMM17B (translocase of inner mitochondrial membrane 17B)
- WASF3 (WASP family member 3)
- ZC2HC1C (zinc finger C2HC-type containing 1C)

Set: CPC014 PC3 24H-BRD-K40175214-10.0
